Organism: Homo sapiens
Source: Enrichr library RNAseq Automatic GEO Signatures Human
Set type: genes differentially expressed between conditions of a GEO RNA-seq study

Up-regulated or higher (250):
ABTB1, AC110615.1, ACHE, ACSBG1, ACSF2, ADAMTS13, ADGRE5, ADORA1, AHNAK2, AL513122.1, ALDH1L1, ALPK2, ANKRD30BL, AP000351.3, AP1G2, ARHGAP31, ARPP21, ARSD, ARSG, ATP1B2, BBC3, BBLN, BBOX1, BCL3, BHLHE41,
BMF, BMX, BRINP1, BTG2, C12orf76, C1QTNF3-AMACR, C2orf72, CA2, CABP1, CABP4, CAPS, CARD19, CAV1, CAV2, CCDC184, CCDC24, CCDC78, CCND1, CCND2, CCS, CD44, CEND1, CERS1, CFD, CH17-264B6.3,
CHRD, CHRNB2, CLEC18A, CLEC18B, COL16A1, COTL1, CPM, CRIPAK, CRYAB, CTD-2192J16.22, CYB5D2, CYTL1, DHDH, DHRS1, DIO2, DKK1, DLEC1, DNHD1, DPP7, DYRK1B, EFNA1, EMP1, ENDOV, ENPP2, ETFRF1,
EVA1B, EVPL, EXTL1, FAM43A, FAXDC2, FBXL9P, FER1L4, FGF1, FOSB, FRMD5, FUT7, GABARAPL1, GFAP, GHDC, GLI4, GNG3, GNG7, GRIN2D, GRINA, GSN, GSTM2, HAGHL, HAP1, HAPLN4, HAS3,
HBQ1, HGFAC, HOMER3, HSD3B7, HTRA1, ICAM5, IDUA, IGSF8, INSYN2A, IRF7, ITGA10, IZUMO4, KCNF1, KCNJ10, KCNJ9, KLHL35, LAMP5, LDLRAD4, LFNG, LPAR2, LRCOL1, LRRC10B, LRRC24, LRRC43, LRRC73,
LRSAM1, LTK, LUZP2, LYRM9, MAP2K3, MATN2, MC4R, MGP, MLC1, MMP14, MMP2, MMP24OS, MST1, MVP, MXD4, MYH7, MYO15B, NAT2, NCAN, NDRG4, NINJ1, NLRP1, NME3, NOL3, NPEPL1,
NPIPB9, NSUN5P2, OAS2, ORAI3, P2RX6, PABPC1L, PAQR6, PARP3, PAX8, PBXIP1, PCSK1N, PDZRN4, PGAM2, PGPEP1, PHLDA1, PHLDA2, PHLDB1, PIK3IP1, PIP5KL1, PLA2G4C, PLAAT3, PLAU, PLD3, PLP1, PLTP,
POLD4, POSTN, PRAF2, PRR32, PRR7, PSD4, PTGES3L-AARSD1, PTGS1, RASSF9, RCAN2, REEP6, RELB, RENBP, RGS11, RGS3, RHBDL1, RHOB, RND1, RP11-326A19.5, RP11-468E2.2, RP11-697E2.6, RP13-582O9.6, RP5-1187M17.10, RSPH14, S100B,
SCX, SEMA4A, SERPINB8, SERPINE1, SERPINE2, SEZ6L2, SHC1, SHISA4, SLC15A2, SLC17A8, SLC25A42, SLC43A2, SLC5A2, SLC67A1, SLC6A9, SLIT1, SMIM29, SMIM45, SPATA20, SPCS2P4, SPOCK2, SRPX2, ST8SIA5, STK32A, STMN4,
STX16-NPEPL1, SYS1-DBNDD2, TAS1R1, TIMP4, TLCD1, TM7SF2, TMEM120A, TMEM134, TMEM150A, TMEM198B, TMEM233, TMEM59L, TMEM74B, TNFRSF12A, TNFRSF6B, TNFSF13B, TPM2, TRAPPC6A, TRIP6, TRPM8, TSPYL2, TYMP, UBE2F-SCLY, VGF, WIPI1

Down-regulated or lower (250):
AC243687.1, ACBD7, ANLN, APOLD1, ARHGAP11A, ARHGAP11B, ARHGEF39, ASF1B, ASPM, ATAD2, ATAD5, AURKA, AURKB, BARD1, BIRC5, BRCA1, BRCA2, BRIP1, BUB1, BUB1B, C18orf54, C21orf58, C4orf46, CCDC18, CCNA2,
CCNB1, CCNB2, CCNE2, CCNF, CDC20, CDC25A, CDC25C, CDC45, CDC6, CDCA2, CDCA3, CDCA4, CDCA5, CDCA8, CDK1, CDKN2C, CDKN3, CDT1, CENPA, CENPE, CENPF, CENPI, CENPM, CENPN, CENPO,
CENPU, CENPW, CEP128, CEP152, CEP55, CHAF1A, CHAF1B, CIP2A, CIT, CKAP2, CKAP2L, CLSPN, CPAP, CPLX2, CTD-2116N17.1, DDIAS, DDX11, DDX12P, DEPDC1, DEPDC1B, DHFR, DHFRP1, DIAPH3, DLGAP5, DNA2,
DNMT3B, DTL, E2F1, E2F2, E2F7, E2F8, ECT2, EME1, ERCC6L, ERFE, ESCO2, ESPL1, EXO1, EZH2, FAM111B, FANCA, FANCB, FANCD2, FANCI, FBLN1, FBXO5, FOXM1, GABRQ, GAS2L3, GEN1,
GINS1, GINS2, GINS4, GNG4, GRM8, GTSE1, H1-2, H2AC14, H2AC20, H2BC11, H2BC17, HASPIN, HES5, HHIP, HIRIP3, HJURP, HMGB1, HMGB2, HMGB3, HMMR, IGFBPL1, INCENP, IQGAP3, JADE1, KCNC1,
KIF11, KIF14, KIF15, KIF18A, KIF18B, KIF20A, KIF20B, KIF22, KIF23, KIF24, KIF2C, KIF4A, KIFC1, KNL1, KNSTRN, KNTC1, KPNA2, LAMA1, LIG1, LMNB1, LMO7, MAD2L1, MASTL, MCM10, MCM8,
MELK, MIS18BP1, MKI67, MND1, MNS1, MTFR2, MXD3, MYBL1, MYBL2, NCAPD2, NCAPG, NCAPG2, NCAPH, NDC80, NEIL3, NEK2, NEMP1, NET1, NEURL1B, NEUROD4, NMU, NUF2, NUSAP1, OIP5, ORC1,
PBK, PCLAF, PCNA, PCP4, PHLDB2, PIF1, PIMREG, PLK1, PLK4, PLXNC1, POC1A, POLA2, POLQ, PRC1, PRIM1, PRR11, PTTG1, RACGAP1, RAD18, RAD51, RAD51AP1, RAD54L, REEP4, RFC3, RMI2,
RP11-108O10.8, RP11-551L14.8, RRM1, RRM2, RTKN2, RUMY1, RUMY2, RUMY3, RUMY4, SACK1D, SCARA5, SDC1, SERTAD4, SGO1, SGO2, SHCBP1, SKA1, SKA3, SLC29A1, SMC2, SMC4, SMTN, SPAG5, SPC24, SPC25,
SPDL1, SSTR2, STIL, SYNE2, TACC3, TCF19, TICRR, TIMELESS, TK1, TMPO, TMSB15A, TOP2A, TPX2, TRAIP, TROAP, TTK, TYMS, UBE2C, UBE2T, VRK1, WDR62, WDR76, ZGRF1, ZNF367, ZWINT

Set: Anti-Tumor Palbociclib H3K27M-Mutant Pontine GSE115976 1
Study: GSE115976
